Organism: Mus musculus
Source: Enrichr library RNA-Seq Disease Gene and Drug Signatures from GEO
Set type: genes differentially expressed between conditions of a GEO RNA-seq study
Resource: http://www.ncbi.nlm.nih.gov/geo/

Up-regulated or higher (495):
Chka, Ppp4r2, Uggt1, Ptp4a1, Cdv3, Ier3, Ivns1abp, Spcs3, Sdf2l1, Ccnl1, Cct8, Sgk1, Serpinh1, Ets2, Coq10b, Cct2, Pdlim5, Rbm3, Cxcl2, Aff4, Dnajb11, Klf7, Ipo7, Hnrnph1, Picalm,
Prag1, Errfi1, Tes, Ccn4, Rin1, Hspa4, Jag1, Yars1, Eif1a, Akap12, Strn3, Rpl3, Ankrd11, Ctsl, Ddx5, Tpm4, Itgb1, Mybbp1a, Herpud1, Ptp4a2, Mtpn, Rsl1d1, Ghitm, Denr, Rpl7,
Frmd6, Ppp1cb, Rgs16, Rheb, Pabpc1, Nap1l1, Zc3h11a, Rps27a-ps3, Slc7a5, Smim3, Chd2, Ddx3x, Lox, Creld2, Prg4, Aff1, Kank1, Hsp90aa1, Arcn1, Eif5, Sars1, Csnk1a1, Selenos, Flrt2, Rps3a3,
Fgf7, Chac1, Cct4, Bcat1, Gadd45g, Prss23, Tgif1, Hbegf, Phf10, Aars1, Has2, Gm21092, Mdfic, Hmox1, Slc20a1, Gm4204, Gtpbp2, Derl1, Atp2a2, Rlim, Rpn1, Il6st, Klf4, Ube2d3, Cd44,
Ripk2, Rap1b, Atxn2l, Pgk1-rs7, Rps6-ps4, Arhgef2, Cars1, Mdm2, Pvr, Spp1, Creb3l2, Axl, Nop14, Eif4g2, Ier2, Tsc22d2, Hdlbp, P4hb, Ankrd1, Rhob, Brwd1, Sec61a1, Cited2, Itpripl2, Eif3e,
Bhlhe40, Hyou1, Tmsb4x, Ptx3, Shmt2, Canx, Cdc42, Matr3, Kdm4a, Ppp1r15a, Nrdc, Ccl2, Vegfa, Gnl3, Ier5, Anxa3, Hk2, Tars1, Relb, App, Sash1, Ccn1, Gm12918, Dusp5, Pnrc2,
Wars1, Hsp90ab1, Col5a2, Ngf, Atf4, Ywhaz, Serp1, Csf1, Gm10275, Cfap43, Timp3, Ddit3, Ccn2, Usp47, Hnrnpk, Nus1, Morf4l1, Zfas1, Rab1a, Bmal1, Dnajc10, Abcb1b, Arpc2, Lrrfip1, Rpl4,
Egfr, Pafah1b1, Pakap, Sf3b1, Hmgcr, Gm7901, Rnf19b, Nfe2l1, Eif4a2, Klf6, Cpox, Rbm25, Gm6548, Slc39a7, Arl14ep, Rbm15b, Vcp-rs, Fosl1, Adamts1, Esyt2, Cflar, Gm5537, Plk2, Surf4, Tnfrsf12a,
Vcam1, Nucb1, Phldb2, Ugdh, Cyb5r1, Tmed2, Serbp1, Uba6, Zbtb35, Prkar1a, Slc3a2, Gdi2, Stt3b, Gm15501, Ptgs2, Soat1, Map4k4, Fbxo42, Btaf1, Sdc4, Gm5641, Myc, Rrbp1, Wdr43, Ddit4,
Edem1, Serinc1, Txnrd1, Clic4, Ero1a, Mat2a, Gars1, Pdia3, Egr2, Fez2, Odc1, Filip1l, Amotl2, Sec63, Rsrc2, Ccdc47, Tnfaip3, Ipo5, Sesn2, Stt3a, Ifrd1, Dlc1, Ppp1r15b, Spry4, Zc3h7a,
Cald1, Dnajc3, Gadd45a, Jun, Mbnl2, Rnf11, Slc2a1, F3, Snai2, Ppfibp1, Dnajb9, Rnf4, Calu, Cxcl5, Tpm1, Dcbld2, Slc7a1, Saraf, Ptma, Hivep2, Epha2, Nop58, Ubr5, Rnd1, Abl1,
Fyn, Hnrnpu, Nop56, Stk40, Eif2s2, Tmed5, Fosl2, Nktr, Fhl2, Gm20716, Tead1, Prpf40a, Cyp1b1, Asns, Tpx2, Wipi2, Eef1b2, Sqstm1, Nfil3, Mcfd2, Sdcbp, Tnc, Raph1, Hspa9, Nabp1,
Pdgfb, Pdia4, Calr, Pck2, Rpl13a, Ccng1, Ssr3, Usp36, Eea1, Eef1a1, Fads3, Slc35b1, Ssr1, Rps7-ps3, Rbfox2, Xbp1, Srsf5, Zfp57, Hnrnpc, Rai14, Rnd3, Nes, Syvn1, Marcks, Ptpn12,
Arf4, Taf1d, Nucleolin, Lrrc8c, Gm15500, Srsf11, Arhgap29, Rpl10-ps1, Grem1, Nfkb1, Tm9sf3, Iqgap1, Copa, Gm9843, Slc38a2, Rb1cc1, Epb41l2, Wsb1, Nupr1, Lif, Rcan1, Cxcl3, Hnrnpdl, Siah2, Gm10288,
Tsc22d1, Egr1, Eprs1, Gadd45b, Postn, Gnai3, Rpl10a-ps1, Rhoa, Sorbs2, Manf, Rpl3-ps1, Trim35, Cblb, H3f3b, Gprc5a, Dpysl3, Atp13a3, Cdc42ep3, Rassf1, Tnfaip2, Ranbp2, Ppbp, Csde1, Etf1, Adam9,
Oga, Slc1a4, Kdm6b, Riok3, Mesd, Eif4a-ps4, Lars1, Rbms1, Rbpj, Btg2, Rpl10-ps3, Timp1, Col5a3, Trib3, Kif5b, Flnc, Psat1, Tpt1-ps3, Nfkbia, Dld, Bltp3a, Nfe2l2, Mideas, Ddx1, Rars1,
Nr4a1, Zfp703, Fibin, Rbm39, Gm10052, Dstn, Brd2, Col1a2, Azin1, Aldh18a1, Rock2, Eif1, Rps13-ps2, Gtpbp4, Eif4ebp1, Eif3c, Skil, Tpr, Cnbp, Gm6483, Ktn1, Top2a, Gdf15, Eaf1, Cxcl1,
Itga5, Phlda1, Ddx21, Xpot, Hnrnpa3, Noct, Mthfd2, Map3k20, Atp2b1, Uap1, Atf3, Npm1, Lonp1, Ccl7, Srsf3, Jak1, Plk3, Sel1l, Actr3, Rps4x, Ddr2, Rtn4, Zc3hav1, Chd1, Nfkb2,
Ibtk, Mapk6, Ddx50, Far1, Nfxl1, Copb1, Serinc3, Anp32b, Rabggtb, Tiparp, Daam1, Sar1a, Zyx, Anxa1, Txnip, Uso1, Hsp90b1, Vcpip1, Arf2, Iars1, Sat1, Gnpnat1, Snx5, Eif3a, Map1b,
Cggbp1, Piga, Junb, Ereg, Hspd1, Rpn2, Hmga2, Sh3bgrl, Cttnbp2nl, Srsf2, Lims1, Ywhag, Usp9x, Kctd11, Gm4366, Fermt2, Srsf6, Rps3a2, Nars1, Pdia6

Down-regulated or lower (497):
5031439G07Rik, Aacs, Acly, Aco2, Acta1, Acta2, Actb, Actg1, Actg2, Actn1, Actn4, Actr1a, Actr1b, Adam12, Adam19, Adcy6, Adgrl1, Aebp1, Ago2, Agrn, Ahnak2, Akt1, Aldoa, Angptl2, Ank,
Ankrd52, Anxa2, Anxa6, Anxa8, Ap2a1, Aqp1, Arf3, Arhgap1, Arhgap23, Arhgdia, Arhgef17, Arhgef40, Arpc1b, Arpc4, Ass1, Atf5, Atn1, Atp11a, Atp1a1, Atp5f1b, Atp5f1d, Atp5mc1, Atp5mc2, Atp6-ps, Atp6v0c,
Atp8b2, B4galt5, Bak1, Basp1, Bcl9l, Bgn, Birc6, Bltp2, Bmp1, Bsg, Cad, Calm3, Camk2g, Capns1, Capzb, Cavin1, Ccnd1, Ccnd2, Ccnd3, Cd151, Cd248, Cd276, Cd81, Cdc42se1, Cdk16,
Cdk2ap1, Cdr2l, Cemip2, Cenpb, Cep170b, Cep250, Cfl1, Chd4, Chd9, Chpf, Chpf2, Chst12, Cic, Ckap4, Ckb, Clip2, Cnn1, Cnn2, Cnot12, Col12a1, Col4a1, Col4a2, Col5a1, Col6a1, Col6a3,
Col7a1, Colgalt1, Copg1, Coro1c, Crip2, Crlf1, Crtap, Cryab, Cs, Csnk1g2, Cspg4, Csrp1, Ctnnd1, Ctsa, Ctsd, Ctxnd1, Cul7, Cux1, Dad1, Dag1, Ddb1, Ddx17, Dhcr24, Dhcr7, Dlg5,
Dpysl2, Dvl1, Dync1h1, Dynll1, Ece1, Eef1g, Eef2, Efhd2, Ehbp1l1, Ehd1, Ehd2, Eif4g1, Eif5a, Emilin1, Emp1, Emp3, Eno1, Nbl1, Ergic1, Erf, Extl3, Fasn, Fat1, Fau, Fbln2,
Fbln5, Fbn1, Fhod1, Fkbp10, Fkbp1a, Flna, Flnb, Frmd8, Fscn1, Ftl1, Ftl1-ps1, Ftl2-ps, Furin, Fxyd5, Fzd7, G6pdx, Galnt2, Gapdh-ps16, Gas6, Gm10222, GM10800, Gm11407, Gm11410, Gm13339, Gm13340,
Gm13341, GM20390, Gm28661, Gm4076, Gm4149, Gm42674, Gm5148, Gm9800, Gna11, Gnai2, Gnas, Gnb2, Gpc1, Gpi1, Gpr153, Gsn, Gtf3c1, H6pd, Hcfc1, Hdac7, Heg1, Hip1, Hmgcs1, Hnrnpl, Hspa1b,
Hspa8, Hspb1, Hspg2, Huwe1, Dap, Icmt, Id1, Ier5l, Iffo2, Igf2r, Igfbp2, Igfbp7, Inf2, Inppl1, Insig1, Itgb3, Itpr3, Jpt1, Jup, Kank2, Kctd10, Kdelr1, Kif1a, Kif1c, Klhdc8a,
Klhl21, Kmt2d, Lama5, Lamc1, Lars2, Lasp1, Ldb1, Ldha, Ldlr, Lgals1, Lima1, Lmna, Lmod1, Loxl1, Loxl2, Loxl3, Lrfn4, Lrp1, Lrp10, Lrrc32, Lss, Ltbp3, Macf1, Maged1, Map1a,
Map2k2, Map6, Marcksl1, Marveld1, Mcam, Mdh2, Megf8, Mex3d, Mgll, Mgp, Mical2, Midn, Mif, Mknk2, Mlec, Mlf2, Mmp14, Mgat1, Mrc2, mt-Atp6, mt-Co1, mt-Co2, mt-Co3, mt-Cytb, mt-Nd1,
mt-Nd2, mt-Nd4, mt-Nd5, Psap, Mtch1, Mtcl2, Mxd4, Mxra8, Myadm, Myh9, Myl9, Myo1c, Myo9b, Nacc1, Nacc2, Nav1, Ncln, Ncor2, Ncs1, Ndrg4, Ndst1, Nectin1, Nedd4, Nfic, Nfix, Niban2,
Nid1, Nisch, Nphs1, Oaf, Oaz1, Ogdh, P3h4, Palld, Parvb, Pbxip1, Pcbp1, Pcbp4, Pcdhgc3, Pcolce, Pdgfrb, Pfn1, Pgam1-ps2, Pgd, Pgk1, Phlda3, Piezo1, Pip4k2b, Pip5k1c, Pkm, Plcb3,
Plec, Plekhg2, Plod3, Plxna1, Pom121, Ppia, Ppp1r14b, Ppp1r9b, Prdx2, Prelid1, Prelp, Prkar2a, Pkd1, Prnp, Prpf8, Prrc2a, Prrc2b, Prrx2, Cap1, Psmd3, Ptbp1, Ptk7, Ptms, Ptov1, Ptprf,
Ptprs, Pxdn, Tns1, Pygb, Rab1b, Rab5c, Rack1, Rcn3, Ripor1, Rnf145, Rnf187, Rpl10, Rpl11, Rpl12, Rpl13, Rpl15, Rpl17, Rpl18a, Rpl19, Rpl21, Rpl23, Rpl27, Rpl27a, Rpl28, Rpl29,
Rpl31, Rpl32, Rpl35, Rpl36, Rpl37rt, Rpl38, Rpl39, Rpl41, Rpl7a, Rpl7a-ps11, Rpl8, Rplp0, Rplp1, Rplp2, Rps10, Rps11, Rps12, Rps13, Rps15, Rps16, Rps17, Rps19, Rps2-ps10, Rps20, Rps21,
Rps23, Rps26-ps1, Rps27a, Rps28, Rps29, Rps3a1, Rps5, Rps6, Rps6ka4, Rps7, Rps8, S100a11, S100a4, S100a6, Scd1, Scd2, Sdc1, Sdc3, Sec13, Selenon, Serf2, Serpine1, Sh3bgrl3, Sh3bp1, Sh3pxd2a,
Shc1, Sidt2, Ski, Slc25a22, Slc25a4, Slc25a5, Slc35e1, Slc39a13, Slc48a1, Slc6a6, Slc6a8, Snai1, Snd1, Sparc, Speg, Spen, Sptbn1, St3gal2, Synpo, Tagln, Taok2, Tcaf1, Tcf3, Tgfb3, Tgm2,
Timp2, Tinagl1, Tkt, Tle5, Tln1, Tmem184b, Tmsb10, Tnpo2, Tnrc18, Tnrc6a, Tns3, Tpi1, Tpm2, Trrap, Tspo, Ttyh3, Tuba1a, Tuba1b, Tuba1c, Tuba4a, Tubb2a, Tubb2b, Tubb4b, Tubb5, Tubb6,
Txndc5, Uba52rt, Ubap2, Ubap2l, Ubb, Ubc, Uba52, Uqcr11, Vat1, Vim, Wdfy3, Wdr1, Wdr6, Wdr81, Wnk1, Ybx1, Ykt6, Zbtb47, Zcchc14, Zdhhc8, Zmiz1

Gene list: Tunicamycin PWK-PhJ mice - primary Mouse Embryonic Fibroblasts GSE63756
Study: GSE63756
